Organism: Homo sapiens
Source: Enrichr library LINCS L1000 Chem Pert Consensus Sigs
Set type: genes differentially expressed after treatment with a drug or compound
Resource: https://maayanlab.cloud/sigcom-lincs/#/Download

Up-regulated or higher (245):
BAAT, ASXL2, HSPA1A, MBP, IL2RB, ARG1, ME2, LCN2, MYCN, RND1, ADA, HLA-DQA1, BIK, EPCAM, SERPINF1, INPP4B, ELOVL2, MYBL1, OLR1, FZD7, FGL1, TRAPPC8, SLC25A14, MYRF, CDC20,
BSCL2, TARBP1, MRPS16, NBL1, MDK, SNAP25, AGT, STAC, SYNM, BLNK, LILRA4, CNPY3, PTPN11, EYA2, COBL, PRKCB, SMARCA1, ZHX2, IDH2, TF, APLP1, PEG10, ITM2C, ELF3, ANXA10,
ANO1, KLK11, CSK, EPN2, PPP3CB, KMT5B, ABCG2, WSB2, DCK, RAG1, OSBPL8, APOH, FCGR3B, UBE2E3, ITIH2, ECM2, TMEM223, ALB, ZDHHC17, RAP2A, PCSK1, CD34, FMO3, TMPO, ASRGL1,
BEX1, DNAAF2, MEIS2, STAT1, PAK1IP1, CYCS, ADAM12, GOLT1B, MOXD1, CDO1, TKTL1, MFAP2, P4HA1, FGB, CYP3A5, MNDA, TM4SF4, NMB, ETNK1, COX7A1, ITGA4, IKBKE, PBK, LYN, THBS2,
SLC5A6, ITGB1, NCAPG, SOCS6, GZMK, PLIN2, HAT1, RAD54B, STEAP1, OAT, CRABP1, DUSP2, REC8, BBX, CCL5, TTR, NCAPD3, ABHD3, GHR, RPS4Y1, PLBD1, ALDH1A3, MCOLN1, PLOD2, RCBTB1,
S100B, THAP11, RARRES2, GLS, TRIM36, SFRP4, UCHL1, SLC17A9, POLE2, ST6GAL1, KAT6B, GSTA4, TFRC, TBXA2R, CARMIL1, SERPINA3, FBXO11, DACT1, NAB1, MDFIC, RPN1, CD200, TSPAN14, GSAP, FABP5,
EPB41L4B, CFB, CXCL12, NCAM1, PROM1, DNTT, TMEM14A, HP, NKG7, KLK6, RAB3IL1, RTN1, CYBA, GC, NPTX2, MYH10, SLC12A2, PNMA8A, TFDP1, AMBP, MYO1B, SERPINB1, SPATS2L, PRPF39, KIAA0753,
BICD1, SYT1, SPP1, INA, IQGAP2, SST, KLHL23, CCNL1, MNS1, PPP1R12A, SRGN, FAM234B, CYP2E1, CD2AP, SHB, MYO5C, NR3C1, LGR4, HSD17B6, FZD2, OLFM4, TSPAN13, NEFH, CDCA3, SMYD2,
DNAJC9, PXMP2, KCNK3, MRPS28, CDK1, GRB14, ASPN, CXCL5, TSPAN15, F12, FXYD6, GNAO1, AKIRIN1, CCDC86, OLFML3, KIF20A, CD8A, SHTN1, TPD52, ZBTB10, TOX3, FKBP2, STK10, APOA2, PCDH9,
ZNF423, CCNB1, NAA40, KIF5B, SP3, DHRS3, NPR3, POU4F1, C1QTNF3, MUC16, CRYBG3, CYP1B1, SPON1, PRF1, RTN3, UBB, TWF1, MGST3, DNAJC6, FGA

Down-regulated or lower (247):
ABCC3, ABCG1, ADAMTS1, ADCY9, AKAP8, AKR1B1, AKR1C3, ALCAM, ALDH6A1, ANXA1, AQP1, AQP3, AREG, ARHGAP29, ARNT2, BEX4, BLVRA, BMP2, BMP6, BST2, BTG3, CAVIN2, CBLB, CBX1, CCDC28A,
CCL21, CD163, CD55, CDC42EP3, CDH13, CKM, CLC, CLCA2, CLEC2B, CLU, COG4, COL15A1, COQ8A, COX6A2, CPA3, CRISP3, CRTC3, CRYAB, CST1, CST4, CSTA, CXCL14, CXCL2, CYP27B1, CYP4B1,
DAB2, DDIT4, DHCR24, DMD, DNAJA3, DRAM1, DSG3, EDN3, EIF3D, EIF3G, ENO3, F3, FBXL12, FGF13, FHL1, FLNA, FLRT3, FOLR1, FOXO1, FSTL1, FTH1, FUCA1, GATA3, GBP2, GGPS1,
GGT1, GJA1, GLUL, GNE, GNG11, GPNMB, GSDME, GSPT2, GSTM3, GSTT1, HBB, HMG20B, HMGCS1, HMOX1, HOPX, ID1, IFI16, IFI27, IFI44, IFI44L, IFITM1, IGFBP6, IGSF3, IL6ST, IMPA2,
IPCEF1, ITGA3, ITM2A, KCNJ16, KLF4, KLF5, KLHL41, KRT14, KRT17, KRT5, KRT6A, KRT6B, LAMP3, LGALS2, LTBP1, LY6E, LY96, MAGEA3, MAGEA6, MALL, MAOA, MAP3K7CL, MAP7, MAST4, MET,
MGLL, MITF, MLLT3, MMP9, MNAT1, MPZL2, MSMO1, MSN, MSRB2, MT1E, MT1F, MT1G, MT1H, MT1HL1, MT1X, MT2A, MTUS1, MVP, MYBPC2, MYH11, MYL1, MYL2, MYOT, NDNF, NDRG1,
NF2, NFIB, NNMT, NR4A1, NRGN, NSDHL, NTRK2, NUPR1, NUSAP1, OLFM1, OXTR, P3H2, PDGFC, PDK4, PDZK1, PELI2, PER1, PERP, PEX11A, PGGHG, PI3, PLPP1, PMM1, PMP22, PODXL,
PPARD, PPBP, PRAME, PRKCA, PTGS2, PUDP, RAB9A, RAPGEF2, RBM34, RFTN1, RGS13, RGS5, RNASE1, RNASE6, RPS6KA2, RPS6KA5, S100A2, S100A4, SAMSN1, SAT1, SDC4, SEC14L1, SEL1L3, SELENOP, SERPINB2,
SGK1, SHC1, SIRPA, SLC1A4, SLC22A5, SLC31A2, SLC39A8, SLC6A8, SLC7A11, SLC7A5, SLC7A8, SLCO2A1, SLN, SPARC, SPRR1B, SQLE, ST3GAL5, STAB1, STAR, STATH, STOM, STUB1, TFCP2L1, TIMM13, TIMM9,
TNFAIP2, TNFRSF11B, TNFSF10, TNIP1, TNNC1, TNNT1, TNS3, TP63, TPSAB1, TPSB2, TRIM2, TSPAN1, TSPAN4, TXNIP, UAP1, UGDH, UXT, VIM, VPS28, VWF, ZBED2, ZBTB16

Set: Cilostamide
